Organism: Homo sapiens
Source: Harmonizome dataset Tahoe Therapeutics Tahoe 100M Perturbation Atlas
Set type: drug perturbation
Association: gene-drug perturbation associations by differential expression of gene following drug perturbation
Measurement: gene expression by RNA-seq

Increased expression (100):
VIM, PGK1, MYH9, TMSB4X, DTNA, HSP90AA1, ASPH, AKAP12, HSP90AB1, FUT8, RPL4, LAMB3, HPCAL1, ITGB1, BACE2, SEMA4B, FAM13A, MAP4K4, SLC2A1, ERO1A, ENO1, MEF2A, ANKRD11, ACTG1, ANXA2,
SPTBN1, CCNY, LPP, BIRC3, FLNA, UBA6, ERRFI1, KRT8, LOC112694756, FNBP1L, GBE1, HUWE1, PPP1R15A, NUP58, CXCL8, DHX15, GRB10, LAMC2, FOSL1, RPL23, SF3B1, PLOD2, SDC4, PLEC, CALR,
TANC2, EEF2, RPL35A, RACK1, UGCG, HSPD1, TRIO, ELL2, IGFBP3, TSC22D2, HNRNPA1, TOP2A, APP, NFAT5, HNRNPA2B1, MXI1, FHIP1A, SRRM2, FLNB, RPS8, HELZ, YWHAZ, ACTN1, MACF1, ZMIZ1,
PTTG1IP, ZNF292, PDIA6, PLAU, CLIC1, RPS17, ITPR3, LAMA4, HSPA8, HSP90B1, RPS12, NPTN, F3, CTNNA1, YBX1, MYO1B, FAM162A, KRT18, MAML2, KIRREL1, FGD6, PEG10, VEZT, OSBPL9, SEMA3A

Decreased expression (100):
GAPDH, NDRG1, LMO7, TXNIP, PTMA, UBC, CD55, GPCPD1, CD2AP, P4HA1, GOLGB1, MAP1LC3B, WSB1, CDCP1, UBE2H, MT1X, ASH1L, ZSWIM6, RPS6, MYO1E, SYNRG, ARIH1, BRD2, DSG2, ATP1B1,
GCC2, VEGFA, FAM3C, CSTB, MT2A, CDK12, INPP4B, EGR1, IER3, ARID4B, CLINT1, LY6E, GOLPH3L, EIF1, ANKHD1, MX1, IFIT3, CCNL1, RPS2, HMGCS1, CPEB4, TMC5, ITGA2, RBM39, SERPINB1,
TMEM165, ACBD3, ARHGAP5, ATOSA, JMJD1C, NRP1, PATJ, STAT1, KDM5B, GFPT1, KDM2A, TAOK3, OSMR, POLR2A, APLP2, PRKCA, HNRNPC, RRBP1, FBXL20, SEMA3C, H3-3B, UGDH, EFNA5, EIF4G2, NR3C1,
RAB1A, FTL, TRIP12, PPIB, MUC4, FBXW7, RBM47, ERBIN, MICU1, COXFA4L3, ABL2, NFKBIZ, IRF1, STRN3, DDX60L, PPDPF, JUP, B2M, GULP1, TFPI2, IL6ST, CXCL3, ALDH1A3, RAB11FIP1, TAPBP

Gene list: Flumatinib (mesylate)_CFPAC-1
Flumatinib (mesylate) perturbation in CFPAC-1 cell line (Tahoe Therapeutics)
